Organism: Homo sapiens
Source: Enrichr library LINCS L1000 Chem Pert
Set type: genes differentially expressed after treatment with a drug or compound
Resource: https://clue.io/

Up-regulated or higher (66):
- ADH5 (alcohol dehydrogenase 5 (class III), chi polypeptide)
- AFF1 (ALF transcription elongation factor 1)
- AKR1C1 (aldo-keto reductase family 1 member C1)
- ALDH7A1 (aldehyde dehydrogenase 7 family member A1)
- ALOX5AP (arachidonate 5-lipoxygenase activating protein)
- AP3S2 (adaptor related protein complex 3 subunit sigma 2)
- APOF (apolipoprotein F)
- ARHGAP25 (Rho GTPase activating protein 25)
- ARHGEF18 (Rho/Rac guanine nucleotide exchange factor 18)
- ASAP2 (ArfGAP with SH3 domain, ankyrin repeat and PH domain 2)
- ASMT (acetylserotonin O-methyltransferase)
- ATF7IP (activating transcription factor 7 interacting protein)
- ATP5F1D (ATP synthase F1 subunit delta)
- BIRC2 (baculoviral IAP repeat containing 2)
- BMP3 (bone morphogenetic protein 3)
- CANX (calnexin)
- CAPN9 (calpain 9)
- CASP10 (caspase 10)
- CD44 (CD44 molecule (IN blood group))
- CD47 (CD47 molecule)
- CDC14A (cell division cycle 14A)
- CETN3 (centrin 3)
- CHCHD7 (coiled-coil-helix-coiled-coil-helix domain containing 7)
- CLCA2 (chloride channel accessory 2)
- CLEC4M (C-type lectin domain family 4 member M)
- COCH (cochlin)
- CYP2E1 (cytochrome P450 family 2 subfamily E member 1)
- DCAF11 (DDB1 and CUL4 associated factor 11)
- DDX31 (DEAD-box helicase 31)
- DLEC1 (DLEC1 cilia and flagella associated protein)
- DMWD (DM1 locus, WD repeat containing)
- DNAJC6 (DnaJ heat shock protein family (Hsp40) member C6)
- DRD1 (dopamine receptor D1)
- EHD1 (EH domain containing 1)
- EPOR (erythropoietin receptor)
- FDPS (farnesyl diphosphate synthase)
- FEN1 (flap structure-specific endonuclease 1)
- GET3 (guided entry of tail-anchored proteins factor 3, ATPase)
- GJB5 (gap junction protein beta 5)
- GPR22 (G protein-coupled receptor 22)
- HECW1 (HECT, C2 and WW domain containing E3 ubiquitin protein ligase 1)
- HEMK1 (HemK methyltransferase 1, mitochondrial release factors N(5)-glutamine)
- IMPDH1 (inosine monophosphate dehydrogenase 1)
- INTS9 (integrator complex subunit 9)
- KDM3A (lysine demethylase 3A)
- KLHL26 (kelch like family member 26)
- MAP2K2 (mitogen-activated protein kinase kinase 2)
- NCR1 (natural cytotoxicity triggering receptor 1)
- NOS3 (nitric oxide synthase 3)
- NRF1 (nuclear respiratory factor 1)
- NUBP2 (NUBP iron-sulfur cluster assembly factor 2, cytosolic)
- OGT (O-linked N-acetylglucosamine (GlcNAc) transferase)
- PGAM1 (phosphoglycerate mutase 1)
- PLK1 (polo like kinase 1)
- POLR2I (RNA polymerase II subunit I)
- PTGDR (prostaglandin D2 receptor)
- RPS6KB1 (ribosomal protein S6 kinase B1)
- SERPINA6 (serpin family A member 6)
- SLC19A4P (solute carrier family 19 member 4, pseudogene)
- SRCAP (Snf2 related CREBBP activator protein)
- ZNF335 (zinc finger protein 335)
- ZNF821 (zinc finger protein 821)
- ZNF83 (zinc finger protein 83)
- ZNF862 (zinc finger protein 862)
- ZXDB (zinc finger X-linked duplicated B)
- ZXDC (ZXD family zinc finger C)

Down-regulated or lower (29):
CA12 ENO1 VPS26C CENPC DDR1 EML3 SMC4 AMZ2 MELK ARHGAP28 KAT7 DOCK6 EHMT1 HFE FERMT2 CCL5 CALR KHDRBS3 DENND3 FOS PRPF18 PRY DBH CCDC59 KCNK5
FBXO7 TRMT5 APOE BBS4

Gene set: CPC007 A549 6H-BRD-K97926541-10.0
